# TXNIP (DataSet_03_461)

Organism: Homo sapiens
Source: KnockTF
Method: differential expression after knockdown or knockout of a transcription factor or cofactor; direction is not given

Most changed genes, in the source's order (500):
SLC24A4, IL7R, GABRB3, NT5E, SYNE2, SDC2, TRPM2, HCN3, SACK1H, SPHK1, CEACAM21, DMD, FLT4, GADD45G, ZNF410, TNFRSF18, CCT6A3P, SIGLEC9, IGLON5, RWDD3, RRH, NPBWR1, SEC31B, COL8A2, TMEM108,
MCF2L2, ARHGAP20, FBF1, YY2, DLL1, UBXN10, GSTM2, IRS1, CXCL6, COL23A1, HSPA12A, FOXJ1, IL18R1, ARPP21, FGFR3, CILP2, RILPL1, TMEFF2, NANOS3, TMEM145, TGFBR3, CLCNKB, SYNC, FOXD2, FCRL4,
RUMY1, KBTBD12, KDR, FRS3, SLC29A4, SIT1, ERBB3, PHLDA1, FOXL1, SLC46A1, KYNU, CDK11A, C2orf81, CDH23, CDR2L, SH3TC2, CSF1, BNIPL, ILDR2, ESRRG, RPL23AP7, RAI14, FAM151B, FRK, MTUS1,
MRPL23, DCHS1, SOX8, HRH4, CTXN1, WT1-AS, LRAT, PTPRM, NPM2, FSIP1, PLEC, PDE1A, SIRPB2, PACSIN1, TNFSF15, TRIM3, CHST1, TSKU, GLI1, SLC25A21, RASL10B, CLIC6, WBP2NL, KIF5C, FIGNL2,
MAMSTR, SLC22A4, NRN1, ANKRD34A, ELF3, EGLN1, GJA1, TRIM34, PIK3R2, TEAD2, SIRPG, LAMA5, PHEX, LONRF3, NEFH, SMAD9, MAST1, SCIN, CHRNA6, SYDE1, MMP7, TNFAIP6, TTC24, FCRL2, LCT,
HECW2, NMUR1, ATP2B2, DNAH1, MORF4, SORBS2, CCT6A2P, PKHD1L1, ELAVL2, PNPLA7, CC2D2B, FZD4, TJP1, ZNF286B, SP6, COPZ2, SPRED3, PPFIA3, IL2RB, RDH10, CYP1A1, HDAC11, TLR5, AQP11, ITGB8,
COXFA4L3, VGF, PIPOX, MYO1C, TRAT1, C3orf70, NLGN1, LEKR1, TMEM160, GYG2, CHD5, HNRNPCL1, CPS1, CHDH, IL17RB, GZMA, ZNF204P, CRIP3, OOEP, MYO6, SAMD5, SOX7, KIFC2, KREMEN2, TNK1,
SOX15, FSTL3, GRIN2D, BRSK1, TGM2, PIWIL3, TMEM40, PPP1R3C, REP15, DGAT1, DNAJB5, TRNP1, MFAP3L, OTUB2, OTUD7A, RCE1, TREML1, TACSTD2, NRCAM, PTH2, CRYBB2, BIK, ARHGAP29, FAM81A, HOXB6,
CATSPER2, AURKC, TCEA3, CELSR2, RPL23AP32, WASH2P, LMOD3, HFE, SLC44A4, FAM167A, GPR20, LYNX1, TPM2, GNA14, SFRP5, RTN1, GPR68, ZNF774, RHBDF1, NHLRC4, ABCA3, SLC2A4, RNF43, KCNJ16, LSR,
ZNF781, ATP1A3, ABCD1, F13A1, PNMA6A, RNF157, TXNRD2, PRKAA2, CFAP96, RNF212, EPHX2, KITLG, QPCTL, AQP10, CCHCR1, LEFTY1, TREML4, NRBP2, TAL2, SEC61A2, DUOX2, FBXO27, FERMT1, RASL10A, MAOA,
TSPAN7, EPAS1, TBCE, PRSS2, ZNF471, DZIP1L, TNF, SOSTDC1, IL11RA, NAALAD2, ATP8B1, NID1, CDKN2A, THAP9, MANEAL, CEACAM4, SFI1, TULP3, SNORD81, PRKCZ, TNFRSF25, GBA1LP, EFR3B, ARHGEF33, OXER1,
WWTR1, PLEKHG4B, OCLN, UNC5CL, PNLDC1, TWIST1, STAG3L1, LOXL2, IDO1, GLI4, ZC3H3, EMX2, TPH1, POLD4, FEZ1, CSNK1A1L, BMP4, PWRN1, C15orf62, ANKDD1A, OR3A1, USP6, B9D1, ETV2, C5AR1,
JOSD2, THBD, KCNS1, ZNF157, PSPN, TEX15, NR4A2, PLXNA3, C1QTNF3, CCDC30, SNORD11B, NCS1, PDE7B, HNF1A, FREM1, FAM184A, BEGAIN, LYPD3, EGR3, CXCL12, FABP3, CACHD1, C2orf72, FBXO17, KCND1,
NOTCH4, MT1E, GDAP1, CTSK, LRRC7, ETNK2, SEMA5B, HLA-L, CADM1, KL, ITPKA, MAP3K14, LLGL2, FCER2, PRX, PLA2G3, SACK1F, G0S2, GPR171, GDI1, EDNRB, SLC8A2, BAIAP2, DDIT4L, DNM1P35,
PYHIN1, AMOTL2, PDGFA, TMEM91, PPP1R14C, BLNK, STRADA, INHBA, GXYLT2, IL33R, NXN, LRRC20, FANK1, DPY19L2P2, ZDHHC15, OSBPL6, C3orf52, NPTX2, ACRBP, MAP2, PLA2G2C, CITED4, DNAH6, THNSL2, POTEKP,
FBXO36, GPR35, IL17RC, SCN11A, MYL3, GRAMD1C, CLDN16, NMU, IL13, TGFBI, PPP2R2B, SYCP2L, LTA, HLA-DOB, ACHE, CCDC3, NRP1, ABCC2, OR4D1, SSTR2, WBP11P1, PTPRS, CAPS, OR7D2, SSC5D,
ADRA1D, GGT7, EPB41L1, SLC13A3, C18orf32, C1QTNF6, LEP, MPZ, CCDC159, RRAGB, FBXO32, FKBP9, GAS1, AIF1L, VNN2, INTS1, TFPI2, KAZALD1, CLEC4C, ST6GAL2, DSTNP2, PDE1C, PLEKHA6, MYCNOS, PODXL2,
SCHIP1, MXD3, TFEB, DPYSL4, HARBI1, P2RY6, LIN7A, DUOXA2, HBA2, WDR24, COL9A3, HEMK2, TUBA8, FAAH2, THBS1, TMEM81, F5, NRG2, CDC42BPG, UNC80, RASGEF1B, DNAJA4, PABPC1L, CHIC1, BST1,
SCNN1D, ANXA9, FCGR2C, KIF26B, LRP2, MRAS, CLDN23, GLIS3, PCSK5, OR2AG2, RASAL1, RNFT2, THSD1, FBXL22, MRPL46, SGSH, PCSK4, ZNF534, TNNI3, GNG4, PAPPA, NRXN2, GABRE, WNK3, RAB11FIP5,
ANKRD45, LIMCH1, PRUNE2, CYP27B1, NUP62CL, LMCD1, PDE5A, GP6, RAB30, MAP1LC3B2, PDE4A, EPGN, RNF175, GPLD1, RBP4, CRABP1, EIF3C, SPNS1, CLEC10A, ZNF503, TWF1, KCNRG, HSDL1, PAX8, ZNF880
